Capmatinib_LS 180
Homo sapiens, Harmonizome dataset Tahoe Therapeutics Tahoe 100M Perturbation Atlas

Capmatinib perturbation in LS 180 cell line (Tahoe Therapeutics)

Set type: drug perturbation
Association: gene-drug perturbation associations by differential expression of gene following drug perturbation
Measurement: gene expression by RNA-seq

Increased expression (100):
SLC12A2, RPS12, B2M, EXT1, MUC13, ISG15, LGR4, RPS3, RPS4X, LOC102724023, IFIT2, FTL, RPL37A, ITPR2, NFAT5, ZC3HAV1, NEBL, RPS8, FTH1, RPS29, TSC22D1, RPS2, RPL36, SOX9, CXCL3,
RPS27, ZFP36L2, RPS17, TGFBR3, AFF1, HSPA8, NEDD4L, RPL26, LDHA, CACNB2, CALR, NCOA7, PDZD8, FOXP1, RPL31, PARD3B, OASL, LURAP1L, RPL23, IFIT3, IFIH1, CRIM1, RNF213, SFTPA2, RIGI,
RACK1, HIVEP2, NAALADL2, ARL15, CTNNB1, NACA, IFIT1, PRRC2C, TRIM2, SRP14, PARP14, ADGRV1, PCSK5, BRD2, ARID5B, DUSP16, EFNA1, JUN, TMC5, USP54, PCM1, CRY1, SET, SQSTM1, DYNLL1,
SP100, GOLIM4, TRPS1, LPCAT1, IFI27, CEMIP2, ABTB2, MBNL1, WNK1, YWHAG, CXCL10, TOB1, BIRC3, STAT3, BBS9, RPL18, CCL5, CXCL8, POF1B, ATP10B, HNF4G, APP, RPS19, ACTN1, PABPC1

Decreased expression (100):
NPSR1, PTMA, TMSB10, ANXA2, HSPA5, CD55, FAT1, FLNB, GREB1L, GRIN2B, ITGA6, ANTXR2, MUC6, TPM4, AHNAK, S100A6, HSP90B1, CEMIP, ASPH, GPRC5A, ATP1B1, KRT8, PHLDA1, H1-0, ESYT2,
TNS4, NALF1, PPARG, BCAT1, ACTG1, PSD3, SLC7A11, KRT18, FERMT1, PITPNC1, AGAP1, ACTN4, GMDS, LRCH1, SLC35F3, MUC5AC, HMGA1, MGAT5, LRRFIP1, NDRG1, ONECUT3, LAMA4, ITGA2, PGK1, LOC112694756,
GOLGA4, RNF217, POTEF, YWHAZ, CALB1, APBB2, CEACAM5, SERPINB1, MAML2, RAP1B, MACF1, LMO7, TFF1, RBPJ, EZR, SERPINE2, ST3GAL1, EHBP1, FAM13A, SLC2A1, BACE2, ITGB4, HSPD1, NAB1, CCNY,
MED13L, DCBLD2, ERO1A, P4HA1, GBE1, CNOT2, SH3D19, F3, SLCO1B3, RAB1A, GCC2, FBXW7, PPP2R2A, IER3, TEAD1, CTNNA1, DENND1A, SETD5, NFIA, MPRIP, FUT8, AGR2, FOSL1, SBF2, KIF5B
